Set: CRCGN014_HEPG2_24H:M04
Species: Homo sapiens
Database: Harmonizome dataset Carcinogenome Chemical Perturbation Carcinogenicity Signatures
Description: furan 38.0 um perturbation at 24 h in HEPG2 (Carcinogenome)
Set type: small molecule perturbation
Association: gene-small molecule perturbation associations by differential expression of gene following small molecule perturbation
Measurement: gene expression by L1000 assay

Increased expression (16):
CHMP6, CCL2, MLLT11, DIPK1A, ABHD6, GPER1, LCN2, MAP7, KIF20A, CYCS, POLE2, CCNF, HLA-DRA, WASF3, PEX11A, DYNLT3

Decreased expression (19):
- TLCD3A (TLC domain containing 3A)
- CCNB2 (cyclin B2)
- HMG20B (high mobility group 20B)
- MRPS2 (mitochondrial ribosomal protein S2)
- DNAJA3 (DnaJ heat shock protein family (Hsp40) member A3)
- NRIP1 (nuclear receptor interacting protein 1)
- RPS4Y1 (ribosomal protein S4 Y-linked 1)
- HERPUD1 (homocysteine inducible ER protein with ubiquitin like domain 1)
- ST6GALNAC2 (ST6 N-acetylgalactosaminide alpha-2,6-sialyltransferase 2)
- OXA1L (OXA1L mitochondrial inner membrane insertase)
- UGDH (UDP-glucose 6-dehydrogenase)
- LDHD (lactate dehydrogenase D)
- GTPBP8 (GTP binding protein 8)
- CNDP2 (carnosine dipeptidase 2)
- ZNF586 (zinc finger protein 586)
- WASHC4 (WASH complex subunit 4)
- SNX11 (sorting nexin 11)
- RNF167 (ring finger protein 167)
- EGF (epidermal growth factor)
